Genes Changed In Cerebellum Of Dox Treated FRDAkd Mice At 12 Wk GSE98790
Mus musculus, Enrichr library HDSigDB Mouse 2021

Study: GSE98790
Set type: gene signatures collected for Huntington's disease research
Resource: https://www.hdinhd.org/

Genes (28):
Slco1c1, Tnc, Aldh1l1, Mobp, Cav1, Hspa2, Idh2, Apoc1, Laptm5, Vcam1, Cyb5r3, Pfkl, Gpr17, Plcl2, Taf11, Crip2, Dpp3, Rab31, Gjc2, Cd70, Fbxl3, Fam234a, Rarb, Fgfbp3, Fxn,
Cpsf4l, Mreg, Pcyox1l
